Organism: Mus musculus
Source: Enrichr library Gene Perturbations from GEO
Set type: genes differentially expressed after knockdown, knockout, mutation or overexpression of the named gene
Resource: http://www.ncbi.nlm.nih.gov/geo/

Up-regulated or higher (222):
Gng5, Ndufa3, Pgls, Psmc3, Padi3, Sqle, Rps15, Rplp2, Blmh, Calml3, Ndufa12, Eif2b4, Krt33a, Ybx3, Cox5b, Gm5805, Rpl36, Gprc5d, H4c3, Gstp1, Rps10, Rpl7, Ddx3y, Krtap8-1, Ctdspl,
Krt25, Krtap15-1, Rpl21, Calm4, Mdh2, Rps17, Rpl37a, Chchd2, Selenow, Ppp2r1b, Rps14, Dct, Cox6b1, Il2, Lgals3, Rpl26, Gjb6, Gpx1, Cox7a2, Tyrp1, Rpl13a, Sult2b1, Tuba1a, Rpl39, Rpl23,
Psmb5, Rps27a, 3930401B19Rik, Neat1, Gm13430, Krt23, Ndufv3, LOC100505088, Rpl6, Rps25, Atp5me, Rps27rt, Eif2s3y, Tubb2a, Rpl19, Alad, Crct1, Mki67, Fam162a, Bpifc, Dmkn, Sfn, Rpl18a, Krt82, Sec61g,
D730001G18RIK, Gm10268, Lap3, Hspb1, C1qbp, Txn1, Eif3d, Fth1, Rpl17-ps10, Ndufa6, Rpl32, Map3k6, GM3601, Klk7, Yap1, Taldo1, Cops9, Cox6a1, Krtap11-1, Hspa5, Hoxb5os, 5430421N21RIK, Rpl35, Tubb6, S100a11,
Krt85, Rps28, Ndufa13, Trim29, Rps6-ps4, Cstb, S100a6, Rpl18, Snrpd2, Ptgds, Mgp, Rab38, S100a8, Bambi, Rpl36a, Ndufb10, Hbb-b1, Pkp1, S100a3, Gm10335, Atp6v1g1, Nme2, Mt4, Csta1, Actg1,
Psmd14, Elovl1, Atp6v1d, Sprr1a, LOC100048552, Mlana, Rpl34, Rpl13, Eno1b, Pla2g4b, Cks2, Pdcd5, Dstn, Syt4, Akirin1, Slirp, Naa38, Frg1, Dynlt1a, Slc30a1, Hba-a2, Oat, Rpl10, 1200015M12Rik, Arg1,
Rpl27, Rps19, Tmsb10, Eef1a1, Gm8225, Atp5mj, Krt32, Ubc, Mt1, Scand1, Gm10269, Psors1c2, Ctbp1, Uqcrc1, Slc25a39, Ctsd, Ndufv2, Fam25a, Uqcr11, Magoh, Sdhb, Gpr143, GM19420, Psmb6, Ndufs8,
Egr2, Ndufa2, Ndufb11, Gm12508, Tma7, Pex39, Ndufb9, Krt31, Elob, Avpi1, Aox4, Prr9, Rpl9, Anapc5, Impdh2, Rpl37rt, Fabp5, Tuba4a, Lypd6b, Ptgr1, Id1, Erdr1x, Ccnd2, Tkt, Hspa8,
LOC100503055, Fau, LOC100504949, Atp5mf, Myl6, Ppia, Ppib, Snai2, Arpc3, Krt71, Rpl31-ps12, Rps3a1, Pof1b, Psma5, Gm6788, Tuba1b, Tpt1, H19, Krtap7-1, Calhm4, Gm16374, Polr2k

Down-regulated or lower (378):
1110038B12Rik, Abhd17c, Acaa2, Acat1, Acot10, Acot9, Actb, Actn4, Actr2, Ahcy, Alyref, Alyref2, Anp32e, Apoe, Arpc2, Asns, Atf1, Atf4, Atp5f1a, Atp5f1b, Atp5mk, Atp5pb, B130021B11Rik, B2m, BC094435,
Bex1, Bltp3b, Btf3, Btg1, Cacybp, Carnmt1, Casp2, Ccni, Cct7, Cdc20, Cdh1, Cdk4, Cebpb, Celsr1, Cetn3, Chtop, Cnbp, Cnn3, Col3a1, Cop1, Coq7, Cox4i1, Cox6c, Crym, Cs,
Csde1, Csnk2b, Csrp2, Ctnna1, Ctnnb1, Ctps1, Ctsl, Cyc1, Dclk3, Dcn, Dctn6, Ddit4, Ddx1, Ddx3x, Ddx5, Dhx15, Dkc1, Dnajc7, Drosha, Dsc1, Dsc3, Dsg1a, Dsp, Eci2, Eef1b2,
Eef2, Egr1, Eif2s3x, Eif3c, Eif4a1, Eif4h, Eif5a, Eprs1, Erbb3, Esrp1, Etfa, Ewsr1, Exosc9, Fam117a, Fam168b, Fam98b, Fap, Fat1, Fbl, Fbp1, Fgfr3, Fkbp1a, Fnbp1l, Fos, Fosl2,
Frmd4a, Frmd6, Fubp3, Fus, G3bp1, Gar1, Gata3, Ghitm, Gja1, Glrx2, Glrx5, Gltp, Gm11847, Gm12191, Gm16136, GM19558, Gm2710, Gm3150, Gm4076, Gm5526, Gm5643, Gm8203, Gnai2, Gnb2, Golga7,
Grsf1, Gtpbp4, H1f0, H2ax, H2az1, H2bc4, H3f3a, H3f3b, H3f5, Hars1, Hdac2, Hdgf, Hephl1, Higd2a, Hmgb2, Hmgb3, Hmgcs1, Hmgn2-ps1, Hmgn5, Hnrnpa0, Hnrnpa1, Hnrnpa2b1, Hnrnpa3, Hnrnpd, Hnrnpdl,
Hnrnpf, Hnrnph1, Hnrnph2, Hnrnpk, Hnrnpm, Hnrnpr, Hnrnpu, Hopx, Hoxd8, Hprt1, Hsp90aa1, Hsp90ab1, Hspa9, Hspd1, Hspe1, Ier5, Immp1l, Irf6, Isg20l2, Itm2b, Jag1, Jpt1, Jun, Kars1, Kctd6,
Kif26a, Krt28, Krt35, Krt5, Krt73, Lgalsl, Lgr4, Llph, Lmo7, LOC100044627, LOC100503721, Lrrc58, Lsm14a, Macroh2a1, Mad2l1, Map1lc3a, Marchf8, Marcks, Mat2b, Mcur1, Mettl9, Mgst1, Mib1, Morf4l1, Morf4l1-ps1,
Mpzl2, Mrfap1, Mrpl24, Msx2, Mtpn, Mtx2, Mycl, Myh14, Nap1l1, Nars1, Ndufa1, Ndufa9, Ndufb6, Ndufs2, Ndufs6, Nedd4, Nhp2, Nop53, Nop58, Notch1, Npm1, Nptn, Nrarp, Nucks1, Nucleolin,
Oaz1, Oxct1, Pabpc1, Paics, Papss1, Paqr3, Pbdc1, Pcbp1, Pdap1, Pdcl, Pfn1, Phpt1, Picalm, Pitrm1, Plbd1, Postn, Ppid, Ppp1cb, Ppp1cc, Ppp2r1a, Ppp4c, Prkci, Prnp, Prpf19, Prpf8,
Psma3, Psma6, Psmb4, Psmb7, Psmc5, Ptch1, Ptger4, Ptges3, Ptma, Ptn, Ptp4a2, Ptpn13, Ptprf, Qars1, Rab5a, Rab5if, Ran, Ranbp1, Rbbp7, Rbm17, Rbm8a, Rbmxl1, Rcc2, Rdx, Rexo2,
Rheb, Rhob, Ripk4, Rnaseh2a, Rnaset2b, Rnd3, Rpl10a, Rpl14, Rpl17, Rpl22, Rpl23a, Rpl27a, Rpl28, Rpl3, Rpl38, Rpl41, Rpl8, Rplp0, Rps12, Rps13, Rps15a, Rps18-ps6, Rps26, Rps4l, Rps4x,
Rps5, Rrm2, Ruvbl2, S100a16, Samm50, Sap30, Saraf, Sat1, Scel, Scpep1, Sdc4, Selenbp1, Selenop, Septin7, Serf2, Serinc5, Sf3b1, Sfxn1, Shcbp1, Skp1, Slc16a7, Slc25a3, Slc25a5, Slc39a6, Smad1,
Smarca4, Smim15, Snhg4, Snhg6, Snrpd1, Snrpe, Snrpf, Snx17, Snx3, Sod1, Sod2, Sp3, Spint2, Sppl3, Sptssa, Srp72, Srsf1, Srsf2, Srsf5, Srsf9, St14, Suclg1, Sumo1, Sumo2, Taf13,
Timm8a1, Tmbim6, Tmed2, Tmed9, Tmem131, Tmem254, Tmem87a, Tomm20, Tprg1l, Trip6, Tsc22d1, Tubb5, U2af1, Uba2, Ubald2, Ube2e1, Uqcrb, Vbp1, Vcp, Vdac2, Wif1, Wls, Wsb1, Xist, Ythdf2,
Ywhaz, Zbtb22, Zfp36l1

Gene list: Notch1 Deficiency mouse GSE6867 sample 662
Study: GSE6867
